Organism: Homo sapiens
Source: Enrichr library LINCS L1000 Chem Pert
Set type: genes differentially expressed after treatment with a drug or compound
Resource: https://clue.io/

Up-regulated or higher (146):
AAK1, ACSBG1, ADAM10, ADCY2, ADH5, AKR1C2, AKT1, ALDH3A2, ALMS1, AMDHD2, ANP32A, ANXA11, AP2S1, AP3S2, APEH, ARHGAP28, ARHGAP35, ARHGEF3, ARID5A, ASMT, ASRGL1, ATAD2, ATP13A1, ATP1A1, ATP2A3,
ATP2B1, ATP6V0A2, B9D2, BAHCC1, BATF, BAX, BCKDK, BCL10, BCL2L14, BUB1, C2CD5, C5, CBFA2T2, CBLL1, CCDC144A, CCDC22, CCDC7, CCL25, CD244, CD40, CD6, CDC14A, CDC20, CDH3, CDHR1,
CDKN2D, CEP72, CEP76, CFH, CHRNA9, CLDN7, CLEC7A, CLPX, COL8A2, CPD, CPED1, CSHL1, CYP2J2, DAZAP2, DCAF10, DCAF11, DCTN5, DDB1, DNAH9, DNAJC6, DNMT3L, DNTTIP2, DPM2, DSG2, DYNC2LI1,
EDA, EEF1E1, EFCAB11, EIF1AX, EIF4B, ELAVL1, EMC7, ENSA, EPAS1, EPN2, EPOR, ERLIN1, FBXL12, FBXO9, FDFT1, FOXRED2, FSCN1, GAR1, GCFC2, GDI2, GHR, GPD2, GRID2, GULP1, HEMK1,
HLF, HSD17B11, IL22RA1, ITGA8, ITSN2, JUN, KLF3-AS1, LGALS4, MAIP1, MAP2K2, MNAT1, MTERF3, MTMR7, NCR3, NOLC1, NOTCH1, NPM1, NPY, OXA1L, PAX4, PHKB, PLCE1, POLE2, POP4, PPARG,
PRKAG2, PRPF18, PTGDR, PTK2B, RBM15B, RNPS1, RRAGA, SDHAF3, SLC27A3, SMNDC1, SNCA, TCERG1, TENT4A, THAP11, UBE2C, UBQLN2, VWA7, XK, YJU2, ZNF148, ZNF821

Down-regulated or lower (57):
ACAD8, ACTL7A, AKTIP, ALDH9A1, ALDOA, ALPL, ANKRD2, ANO1, ANO2, APAF1, ASGR1, ATG3, ATP2C2, ATP8B2, BGN, CACNB1, CAD, CALY, CCDC25, CCL22, CLEC1B, COL2A1, CPNE6, CPOX, CYP1A1,
DYRK1B, EDNRB, EID1, FLJ11292, FXYD3, GNL3L, GPAA1, H2AC16, HRH3, IL17RC, ISL1, ITSN1, JMJD6, KAZALD1, MAPKAPK5, MTCL1, OXCT1, PCM1, PDE4DIP, PHC1, PKLR, SMYD3, SOX11, SYNRG, TADA3,
TASOR2, TMA16, TUBB6, WASF3, WNT7A, WSB2, ZCCHC24

Set: CPC007 A375 24H-ncgc00012508-02-10.0
